Organism: Homo sapiens
Source: Harmonizome dataset NIBR DRUG-seq U2OS MoA Box Gene Expression Profiles
Set type: drug perturbation
Association: gene-drug perturbation associations by differential expression of gene following drug perturbation
Measurement: gene expression by RNA-seq

Increased expression (3):
NONO, EIF3H, MRPL37

Decreased expression (1):
LIMS1

Set: AF-06-AY37_10uM
Dose=10uM, 3-(1,2,3,4-Tetrahydro-carbazol-9-yl)-propionic acid (Novartis, 778449)
Link: https://pubchem.ncbi.nlm.nih.gov/compound/778449
